Gene set: BRD-K20028734
Species: Homo sapiens
Database: Harmonizome dataset LINCS L1000 CMAP Chemical Perturbation Consensus Signatures
Set type: small molecule perturbation
Association: gene-small molecule associations by differential expression of gene following small molecule perturbation
Measurement: gene expression by L1000 assay

Increased expression (290):
OLFM4 RFPL1 PAX4 ROPN1B PPP4R3B KRTAP9-9 KIAA0408 MORC1 CYLC2 ELSPBP1 DEFB126 PRR13 FBXO4 ZFP69B H2AZ1 NFYC ST8SIA1 KERA ADAM7 MYEF2 ZNF674 PNP OR7A17 CCDC144A ARG2
ZNF484 FCGR1A MCF2L2 TRMT44 PIMREG SYCE1L LPAR4 OR2B6 FAM186A NSUN7 OGN RFPL1S ZNF675 NAP1L2 EDDM3B EPPIN PTN SH3GL2 TENM1 CCDC121 CYLC1 PHGDH CTAGE1 ZNF492 PCOLCE2
RNFT2 CRISP1 SEMG1 MAGEA1 CADPS MTMR8 SEMG2 DPYSL4 DCLK2 KLF2 BAIAP2L2 PIWIL1 THAP9 IFNA16 CFAP68 GP6 PTPRR LINC00588 ZNF407 FAM13C ZNF287 ZBTB3 TMED2 CA4 CITED1
S100A13 GRIN2B EDDM3A MMP20 RIT2 PIP4K2C DDX43 MAGEB2 SEC61G BBS10 COL4A6 OR2B2 GAN C1orf21 CA3 SLC30A4 MYL6 VEZT ANKRD7 TRIM27 KNL1 ATP5F1A TXLNA ZNF471 PHF14
GPR19 TMSB15A HRH4 FAM204A LRRTM4 MYO7B TLL1 QSOX1 UGT8 DHRS2 MMP16 CTSA SOCS6 CKAP4 LDLRAD4 SLC5A12 GINS2 SOX30 ZNF613 TPD52L2 MAGEL2 TRPS1 DGKB MANSC1 RNPS1
SH3BGRL3 SYNM SFI1 SGCG KCNB1 TMEM186 PHLDA1 HERC4 DPY19L1P1 AGBL3 THPO CDH9 SMIM14 FAM162A NELFCD MED8 PPM1E CCDC30 TRPA1 ADAM22 MGAT4C NDUFB4 H2AC8 PDE6C MAD2L1BP
LILRB5 CISD1 CDH10 PPARGC1A PFKFB3 CEP97 AIRIM TCEAL2 OMD DMP1 SLC16A7 H2BC21 CSN1S1 IFNA4 PCDHA2 ARL14 RPGRIP1 BLZF1 FAM169A INHBE ABCD2 ANK2 LSAMP MAGEB1 STK32B
MROH9 FAABTP CSPG5 ZNF81 RAD21L1 LSM8 IFNA5 LYZL6 SLC28A2 NOVA1 LRP1B NIN FKBP14 TNN CPA1 SRRD DNAJC28 FCF1 BMERB1 MATCAP2 ADAMTS20 MAGEA8 TRMT5 KARS1 EGR4
CA10 PDZRN4 DUSP6 KLRC3 SMG7-AS1 SF3B5 AKR7A2 KCNJ10 TNFSF13B BANP WTAP MRGBP CD6 BPNT1 ARRB2 GDI2 CFAP43 MAGIX NKX2-2 CLIC1 PHOX2A PTPN18 PAQR5 EGR2 KLF11
PNLIP ZNF154 RFPL3 NOX3 NOL4 SUV39H2 PRSS16 TMEM127 H4C1 SEPTIN7 CHIC2 SAGE1 METTL22 PLAAT1 ANKMY2 BUD23 GSTM3 BRS3 NAIP MPG COL19A1 TAS2R8 EN1 HERC2P3 USP2
SLC44A1 ZNF80 INSM1 PTPRH IL6 YTHDF1 PPIE ACP3 GPR85 CD320 ZNF234 PCDHA9 NDP HOXD13 TNFRSF1A LEFTY1 BBS9 UFD1 SPICE1 IST1 GNA12 MPPED2 ATP6V1F STAMBP IRX4
CACNA1G GPR17 TRA2B PPEF2 RNF13 ARFGAP3 KIF5C PLK4 DNAJB1 RUBCNL MRPL52 OPRPN NDUFB2 CDC6 CKS1B

Decreased expression (272):
LAMP3, FMO3, DENND1C, CMAHP, EBI3, SFTPD, RPL3, DOCK2, HRH2, BPIFA1, MUC16, HTR1B, VWA8, ALAD, MIPEP, SLC39A8, RPL32, MCC, FBXW2, DDX60, OSBPL3, TAF6L, PGLYRP4, HOXC8, PRB1,
TRIM22, TGIF2, KCNQ3, UBXN4, SFTPB, SUPT20H, IFIH1, RPL27A, MTFR1, MYH10, SLC66A1, REC8, GFRA3, WFDC2, AKAP11, EHBP1, CELSR1, SFTPA2, TMEM131L, EFR3A, EPHA1, PECR, KPNA3, B3GNT4, ITGB2,
ADCY9, HDAC6, NEDD9, SLAMF1, GRIN1, PDE6G, RASGRP1, RFTN1, SFTPC, TGM2, RPS10, MTDH, SLC34A2, HLA-DQB2, MOXD1, IL18R1, DNAH3, EPAS1, PABPC1, ANK1, BMPR2, LRPPRC, MGAT3, SCN10A, HTATSF1,
CACNB3, TOMM20, SPEF1, PYY2, CHRNA3, THEMIS2, B3GNT2, DUOX1, CP, ABCB11, SYNPO, ATP10A, RGS9, FMO2, ATP12A, TUBA8, RAB3D, CD19, MUC5B, PAOX, CYP4F12, BICD2, CDH6, ITPR2, OTOF,
AQP6, ADAM19, HOXB2, TRAK2, LSM12, SACS, CAVIN2, RFX2, FAT2, PBX3, GPR173, SMARCA5, NTS, GTF2F2, ATP7A, BIRC7, BCL2L10, CHN1, TBC1D9B, PRB3, CCL22, HERC1, USP24, SLC17A4, MYH7B,
VPS13D, CRYBB3, PAX8, PIAS3, GDF5, PSTPIP2, ART4, H6PD, DAG1, SPAG8, LRRK1, VPS13B, MTNR1A, LOXL1, UPB1, PSG5, GPER1, RPL5, RPL29, PMPCA, SLC2A10, TAL1, GOLGA2P5, PFKM, GRIK4,
IFI44, ENDOD1, ZMYND10, C2CD2, TULP1, CCDC170, CACNA1B, TSPY1, NLRP2, ITPKC, CDK3, SIT1, HUWE1, ANAPC1, BACE1, PRKCI, ABR, DMAC2, CYP1A1, RNF208, ZC3H13, HEY1, MEIS1, AGER, SMC3,
CD80, ICAM3, C11orf16, NACC2, HRAS, MELTF, PARP4, URI1, EMX2, RARRES2, SMU1, SLC6A4, FOXN3, UQCC1, ARSD, TASOR, PTPRU, PAAF1, RIPK4, OCA2, FUT2, P2RX4, NPR2, LGALS14, ATXN1,
CDKL2, TBC1D2, HERC2, SLC2A9, ANO10, RRAS2, NRCAM, BAX, PIP5K1B, ZNRF4, KLK8, GNPAT, CROCC, WDR91, TMSB4Y, TNFRSF10D, VPS53, RPIA, KCNS1, BTN2A3P, HTATIP2, NEK3, UBE2Q1, FSTL3, ADAMTS8,
PTGS1, LILRB3, PSG4, DEPP1, GRHL2, PRRG2, TSPAN32, UBR5, ULBP1, CYP2J2, DOCK9, PPP1R13L, SYT2, PRODH, LMX1B, ASMTL, RPL19, FOXJ1, TRPC2, GPR107, PAM, HERC6, PHF11, STX10, FCHSD2,
STK17B, ZNF428, CD1A, ADAM20, CLNS1A, PTPN3, CASR, BDH1, DENND3, OVOL2, OR1D2, RDH8, PARVA, TRPV4, TNFSF10, MICU2, CCT8, CEACAM5, KLK7, SCGB1A1, MAS1, B2M
